# GCK

Organism: Homo sapiens
Source: Enrichr library LINCS L1000 CRISPR KO Consensus Sigs
Set type: genes differentially expressed after knockdown, knockout, mutation or overexpression of the named gene
Resource: https://maayanlab.cloud/sigcom-lincs/#/Download

Up-regulated or higher (248):
AASDHPPT, ABCD3, ACE2, ACKR3, ADH1C, ADIRF, AGTR1, AIF1, AIMP1, AK4, AKAP7, AKR7A2, ALPL, AMD1, ANP32E, ANPEP, AOC1, ARL6IP1, ASF1B, ASH2L, ATP1A2, ATP8B1, B4GAT1, BIRC5, BNIP3L,
C7, CAPZA2, CASP1, CBX3, CCNA2, CCNF, CD209, CD300A, CD69, CDC20, CDCA4, CDH2, CDK1, CDKN1B, CDKN2C, CETN3, CFI, CHEK2, CLC, CLCA1, CNR1, COL3A1, COMMD8, COPS4, COX16,
CPVL, CRYZ, CXCL12, CXCL14, DCK, DCXR, DDHD2, DHFR, DHRS11, DIRAS3, DLGAP5, DMD, DNASE1L3, DNMT3B, DOK5, DPYD, DUT, EFNB2, EIF4E, EIF5A, EREG, ERI2, ERLIN2, F13A1, FABP1,
FABP7, FBXO3, FCGBP, FGFR3, FOXF1, FRZB, FST, FTO, FXYD6, GAS1, GATM, GBA3, GCA, GGH, GINS1, GINS2, GJA1, GPR183, GPR37, GRAMD1C, GSTM3, GUCY1B1, HADH, HAT1, HELLS,
HIGD1A, HILPDA, HMGB2, HMGB3, HMGN5, HNMT, HOPX, HPF1, ICMT, ID4, IDH2, IFITM2, IL17RB, IMPA2, INSIG1, KHK, KIF15, KIF4A, KRT20, LAPTM5, LBR, LEFTY1, LIG1, LMNB1, LRRC17,
LSM2, LST1, LTBP1, LYN, LYPLA1, LYVE1, LYZ, MAP2K6, MCM5, MDFIC, MED7, MFHAS1, MSANTD2, MT1E, NANOG, NDP, NEIL3, NELL1, NES, NPR3, NR2F1, NSL1, NTS, NUDT21, NUSAP1,
OIP5, OLFM1, OLFM4, PADI2, PBLD, PBX1, PCK1, PDGFD, PDLIM3, PEG3, PGAM1, PID1, PIGN, PIMREG, PIPOX, PKIA, PKM, PLA2G2A, PLAC8, PLEK, PLEKHF2, PLK1, PLN, PLOD2, PLPBP,
PLS3, PLSCR4, PNMA2, POGLUT2, POLE2, PRDX2, PRIM1, PRKAR2B, PRKDC, PRR11, PSMD10, PSRC1, PTPRN2, PTX3, RBP1, RCN2, REG3A, RNASE1, RNASE6, RNF167, RPA3, RPS4Y1, RTN2, SALL2, SAMSN1,
SCD, SEC23A, SELENOF, SELENOP, SIVA1, SKP1, SLC2A4RG, SLC37A4, SLC4A4, SNRPG, SPARCL1, SRC, SRGN, SRI, SSBP2, SUB1, SUZ12, TACC1, TAL1, TCEAL1, TCEAL9, TFDP1, TFF3, TFPI, THBS1,
THYN1, TIMM22, TMBIM4, TMED7, TMEM14A, TMEM176A, TMEM38B, TMEM47, TMSB15A, TMT1A, TMX1, TNC, TNNT1, TPBG, TPGS2, TRMT5, TSPAN7, TXNDC9, TYROBP, VCAM1, VPS35, ZCCHC10, ZNF226

Down-regulated or lower (245):
LGALS8, CEBPB, RRAGC, GULP1, INHBA, PON3, BAZ2B, KRT14, PIP, VGLL4, TIPARP, TNFRSF12A, AIM2, TAP1, FSTL3, STX4, DNAJB2, MAGEA6, PEG10, RELB, UFC1, GNAS, BTG1, CDK7, GALNT14,
VLDLR, NPC1, MAGEA3, CDKN1A, ISG20, NUPR1, TACC2, MAGEB2, HERC6, IGF2R, KRT19, PMAIP1, KLK11, ARG2, TFAP2C, UBE2Q1, MAPKAPK2, CHST11, PSAP, PRNP, FN1, P4HA2, RHOB, CDC34, HSPA1A,
TGFBI, PLPP2, AZGP1, LAMC2, TNFRSF21, VAT1, EGFL6, INPP4B, STIP1, LBH, HSPB1, PCBD1, KRT15, TRIP12, NFKBIA, ASNS, LEF1, RFX5, ZKSCAN1, CYP4B1, TNFRSF10B, AKAP8L, CXCL2, CD70, RND3,
CXCL8, KYNU, AMDHD2, FKBP11, CTSL, PFDN2, ERBB3, CNPY3, WNK1, MAGEA12, GEM, OFD1, SLC2A1, SERPINB2, PHLDA2, KRT7, TPD52L1, PRKCZ, CNPY2, CFB, WDR26, MBNL2, SHC1, MLLT11, TRIB3,
STC1, CEMIP, MYRF, NAGK, TSC22D1, SLC19A2, RFTN1, ATF3, ECM1, DNAJC2, PRAME, TGFA, LPIN1, CALCOCO2, FGG, POLD4, LRP10, HSPA6, CXCL1, LUM, MSLN, STAT1, SERTAD2, CUX1, INPP1,
MET, SLPI, CRYAB, TGM2, ZNF394, IL6, RETREG1, MICAL2, HECA, RBCK1, YBX3, KMT5B, ATF7IP, PELO, TNFAIP3, HACD1, S100A11, TENT5A, IRS2, KLHL24, MYC, ADAMTS1, GLRX, HSPA4L, FAM50A,
PSMF1, DUSP14, PARP12, CD55, NXN, IRS1, TM4SF1, WIPI1, OAS3, SPOCK1, COL16A1, UBE2L6, RTCA, QPCT, IL1B, KLK10, PRSS21, PLK2, TACSTD2, MYOF, FOLR1, ZC3H12A, EGR1, ZNF281, GSTP1,
MAGEA1, TFPI2, SLC1A1, APOD, HMOX1, MMP1, GALNT3, PERP, LAMB3, CHAC1, CST1, ADRB2, ACSL1, GPRC5A, PPP1R15A, KHNYN, DNAJB1, GPNMB, EFNA1, LGALS3BP, SQSTM1, ASS1, FHL2, TNFSF9, KLF6,
TIMP1, CRISPLD2, ITGA3, ABHD4, ODC1, ZBED2, EHD3, THBS2, DUSP4, DUSP10, BIK, ATOX1, ARHGEF3, MSMB, DSP, CCL20, SLC2A6, EPHA2, NEU1, GADD45A, BTG2, COL9A2, COCH, PLAAT3, L1CAM,
MX1, NVL, PIEZO1, CXCL5, PRSS23, SOX4, MZB1, KRT18, MAGEA4, SLC38A1, ZMAT3, AOPEP, ANXA3, CYP24A1, SSX1, MLPH, SLC31A2, ITSN2, WDR45, IFI27
